Organism: Homo sapiens
Source: Enrichr library RummaGEO DrugPerturbations 2025
Set type: genes differentially expressed after treatment with a drug or compound
Resource: https://rummageo.com/

Up-regulated or higher (1164):
ZNF610, GJA3, KSR2, GAB2, CEP128, PLXNB2, LSM11, KCNA3, EEF1A1, EPB41L1, MDK, ACSF3, PPM1E, HS3ST3B1, TP53INP2, ZBED6, N4BP3, NPPC, TSPAN3, BAZ2B, PTGER4, DAGLA, USP51, LZTS3, ZNF268,
PIK3CB, TMEM41A, H1-0, RASSF2, OPLAH, PMEPA1, KCNK6, PRR36, MED20, RAB11FIP4, SPTB, LAPTM4A, SLC49A4, NUB1, HEBP2, RRM2, HLA-DRB3, PTPN14, ENGASE, CYFIP1, BAMBI, SLCO1A2, IKZF3, CTNNA1, MACF1,
DAAM2, MMP15, CYP2W1, GTF3C5, LITAF, RPL3, LRATD2, ZNF558, EPS8L2, ASAH2B, PRRG4, FOSL2, SFRP5, SLC22A16, TMEM151B, LTA4H, MGAT4A, AKR1C3, IGF2BP2, JADE3, ESRP1, NUP62CL, TRIM45, SGK3, AHSA1,
DAZAP2, CTSS, LRSAM1, PRDM1, PAQR7, CPNE2, KCNN4, LUZP1, CASP1, PIK3C3, TIMCC, PBDC1, PTEN, KLHL24, HYI, MMAB, FUCA1, PLEKHA7, MPP2, ERC1, CACNB4, EFL1, GPR176, TANC1, CAPRIN1,
RREB1, APLP1, DENND6B, NFE2L3, RPS4X, MICAL3, GLS2, TSPYL1, MAPT, WBP11, EEF1A2, ZNF589, EZH2, KBTBD11, PDZD4, FAXC, PDE4DIP, BEND4, CUL4A, RNF144B, GFRA3, BLVRA, PDPR, PDCD4, MARCHF8,
CARD6, VEGFA, ADAMTS17, IDH1, MAST4, CHMP1B, RASSF6, TRIM36, ERP29, OCRL, DHDH, GORASP1, FRMD6, NRBP1, PNRC1, PHF8, ABAT, DRAXIN, NPTX1, EZH1, CMTR2, MVP, MAN2A2, STX3, TAMM41,
PHLDA3, WDR19, CTNNB1, ZNF154, ZKSCAN8, TMEM43, BIK, RBM39, NEDD4L, AOPEP, FBLIM1, NETO2, MYO6, C8orf58, CAVIN4, EPG5, SMAD7, DCP1A, FBXL20, PALM, EPS8, SPSB4, PLIN3, KIF3C, IGFBPL1,
NBPF12, AKR1C1, MYRFL, FYRD1, JMY, CCNDBP1, CCDC136, UGDH, TIGD2, HRK, FA2H, PJA1, HMCN1, PLEKHA1, LYST, JUP, EIF3L, ATXN1L, PDE3B, TPM2, AK4, S100A11, REXO2, SRPK2, PTPRD,
PTPRM, AHCYL2, RNF24, PGBD2, FOXN3, KIF1B, BMS1, RNF216, RAB3GAP1, JMJD1C, TTPAL, OTX1, PELI1, FERMT2, EPB41L2, RPS11, NKIRAS1, INHBE, PRR14L, MTMR9, ETNK2, GOLGB1, TLE2, HEG1, RNF182,
DENND11, ALDH3A2, DYNC1LI2, PM20D1, REPS1, TFDP2, PATJ, RHBDL3, PLEKHA8, SLC5A3, SMOX, DYNLL2, CNTLN, FBXO25, RPS20, ARL17B, RBM38, CASP9, UBE3C, RIC8B, ZNF608, EXOC7, CTSF, HSPH1, RPL11,
SQOR, GPR137B, MAP3K21, CHD8, SORT1, CXADR, NKX2-2, UBE2H, NASP, GNPTAB, ICOSLG, AGO4, CFAP73, SLCO3A1, MGAT5B, FLVCR1, FOXO3, PDE4B, RBPJ, TLCD4, ANKHD1, MEX3A, ZNF844, FUT4, HNRNPH2,
SPINT1, PNMA6A, LRRC28, DDX17, PRC1, BCL2L11, NDST1, FZD5, ERCC6, SLC9A7, ST13, WASHC2C, APEX1, MCF2L, MAGI3, CHGB, EIF3A, EXD2, FRMD4A, RBFOX2, RPS6KL1, DENND5B, SCEL, DOCK3, MED13L,
NDEL1, SYNGR1, WASHC2A, RPS27, VMA22, ZNF140, TDRD7, WASF1, ZNF69, RNF138, PICK1, SCN5A, CHST10, MIMS2, ZNF740, MAGED2, SLC25A44, PIERCE1, CD59, ZNF470, RBPMS2, MYH10, BCL11A, ARHGAP21, ITGA7,
ZNF551, CMTM4, ADAMTS18, HMX3, DOK7, CPA5, PODXL, MAP3K9, SECISBP2, VSIG10, CHD6, SMARCC2, ZNF32, SETD5, ARRDC3, SMAD6, BAG3, AGAP3, WASF2, ZNF852, LCN12, SIPA1L2, AFF3, CKMT1B, RAG1,
FAM124A, CAMSAP2, KRT18, SMARCC1, PPP1R13B, TOP3B, FNDC3A, GBGT1, C1orf198, EPHX2, GTF2I, INSM2, PLXNB1, DNAAF9, JDP2, MAP4K4, PLPP5, ING4, MRFAP1, MEX3B, LARP1B, CASKIN2, PSEN1, PARP12, PCDH10,
RCN3, DNAJC12, TXNIP, KCNJ11, TRIM5, BSPRY, TXLNA, TCAF1, CLCC1, RGMB, CASP6, PGPEP1L, HERC5, STX1B, IGF2R, REEP1, TPRG1L, STARD9, SERPINH1, PTX4, KLHL29, YPEL5, LOC102724560, GLDC, ZNF518B,
RPL34, MAP3K4, MAGEF1, NBEA, ZNF622, STON2, PHLDB1, KANK4, MEIS2, AFDN, USP18, MORN2, RPL14, ZNF281, KDM5A, CDH4, LGALSL, UNC13B, MCAM, CLSTN3, MAP3K5, SLC8A1, DYNLT1, GNB4, MORF4L2,
DNAJC28, SKP1, DNAAF4, SS18L1, POPDC1, ZBTB5, NCOA2, MAP1LC3B, SHF, TSPAN33, BTBD9, RRAGD, RAB11FIP1, ANKRA2, LLGL2, BEX2, THSD7A, CTTN, FBN1, BMAL2, EEF1AKMT3, YWHAH, VPS39, MYB, KDSR,
CERS4, PXYLP1, POGLUT2, GOLGA8B, H2AC6, CAMSAP3, NRSN2, CRACD, ZC4H2, BMF, CDC42EP4, HSPA5, ANKRD34B, FGF11, PBXIP1, TTLL4, POU3F2, KDM1A, ZBTB40, BTK, BNIP3, CCDC78, TAF9, SCG5, FAT1,
OAS3, KALRN, OSR2, FLNC, WNT3, BEX4, ANKRD27, APLN, DDX3Y, HIF1AN, AMOTL1, SUPT16H, EPHX4, ADAR, MTHFD2, PDXDC1, CCNL2, USP53, WNK2, MCCC1, ZFYVE26, RTL10, CLIP1, NFIL3, ENTPD4,
ANKRD9, GRB7, ST6GAL1, KLK15, WNT10B, PDGFA, POLR1E, SPINT2, INPP1, NABP1, CCDC117, RUNX2, NDUFS5, CNOT1, ASS1, RPS23, BDH2, BTN3A1, TNFRSF11A, COL6A1, TUBA1A, KIAA1671, CLDN23, ILDR2, CYSLTR2,
ZDHHC23, MAN1A1, NR2F2, DOCK9, SPINK2, ZNF217, CLIP2, ZNF496, MAGED1, ARID5B, MXD4, TESK2, USP6NL, MED28, TCEAL9, SPAG7, PLXNA3, DGCR6L, OCLN, CPA4, BCAR1, ISG20, SUPT4H1, SDC4, SATB1,
EDARADD, GJD3, LMO2, ARHGAP12, PABPC1, AKAP1, MTURN, PARP14, CKAP4, XAF1, XPO7, CHRNA2, SCML2, UBE3B, DQX1, EOGT, HOXB7, STX16, HOMER2, GPAT4, DNAJB5, DAND5, PEX5, SMIM29, NTN1,
C8orf34, TP73, NPAS1, IFNLR1, SVIL, PPP1R21, PLEKHG3, GKAP1, FCHO2, RCN1, ARID3A, TJP3, TJP2, ALDH2, SLC45A3, USP48, NACAD, REP15, ABCC5, THNSL1, NAP1L4, GDPD1, PUM1, LEPROT, PPP1R12B,
EGLN1, DTX4, KIF7, CCR8, RAPH1, EXPH5, RPL26, ZNF443, PRSS12, ERC2, CDK12, SLC4A1AP, GIMAP2, ADRA2A, DAAM1, PTPRF, L3MBTL3, LPGAT1, ADAM21, MRNIP, PTPRU, MYO1E, PHLDB3, CXCL8, STARD10,
CALB2, ZNF286A, GALC, DDX24, E2F8, GPC4, MARVELD1, MCM6, FHIP1A, MITF, DUSP22, RPL31, LOXL3, SLC25A13, HEXIM1, ZNF792, MESD, ZNF823, SYT7, MPP3, TNRC6A, SOX4, EXOSC10, GBP1, SIDT1,
RIC1, VLDLR, LCMT1, CNN3, EDRF1, KANK1, PRTFDC1, RPL13A, KLF14, RIPK4, IGBP1, ATL1, ATP1B1, RGS12, TMEM178B, NLGN4X, ERICH5, CTTNBP2NL, HMGN2, CDC42BPB, FAM219B, SDC1, B3GALNT1, RAB3B, SMIM10L2B,
EML6, ZNF697, DICER1, ARRDC1, FKBP1B, MX1, BEX3, NR3C1, ALG2, DBNDD2, EIF3F, DPYSL5, TP53BP1, PPP1R26, SERPINE2, IP6K2, CELF5, TRIM6-TRIM34, MBOAT2, COL6A2, SLC40A1, CREG1, GSTM3, FMO5, SCARB2,
KDM5B, CARMIL1, YPEL4, SLC46A3, VANGL2, CLBA1, JAK1, ZNF93, ANKRD50, MAT2B, SMAD3, CXCL3, VASH2, GPRASP2, RPUSD4, MED17, PITPNM2, PHLPP2, EIF4A2, TOB2, SPACA6, FOXO3B, SPTBN1, GALNT11, SOS1,
ZNF713, VPS4B, MYH15, ZNF84, NRBP2, TAFA2, MKRN1, INSR, CDKN1C, BEST3, GNB5, FAM53C, TCEAL6, HEMK1, CYTH2, MAPK1IP1L, CAPN14, PRKCZ, KCTD1, RPS12, SH3PXD2A, MNMIP1, TTC28, TM6SF1, MRTFB,
AOC2, DCTN4, RETREG2, PIK3R3, ZNF239, PRPSAP1, TMEM132A, MXD1, ASAP3, TLE1, TAMALIN, TBC1D8, PPFIBP1, THUMPD1, TCEAL8, DISC1, PRDM4, PLD2, FRAT2, LYSMD4, RPL38, ZNF620, ARMC9, AATF, SPIN4,
MSL3, RALGPS2, MCIDAS, TACC2, CLIP3, CSTF2, CD109, IGSF10, TNFSF13, FAM32A, CERS1, SOCS2, MNS1, ZNF691, COCH, CLTCL1, PCGF3, GRB10, RNF20, FOXN4, ZNF266, ISYNA1, KIF3B, LRRC8C, ZNF224,
WDR48, PROX1, MCL1, HID1, MC4R, NEO1, ITSN1, DDTL, SLC25A24, BLTP3A, HP1BP3, LIFR, ALMS1, ZNF544, CDC42BPG, DLX1, F11R, VSIG2, ZBTB38, SLC27A2, MLC1, ABLIM1, BTBD8, HMGB2, ZNF367,
LMO7, CRELD1, TNFRSF10B, ACY3, RAB9B, PLEKHH1, KHNYN, PANX1, AIF1L, ZNF345, CCT3, EEF1G, SRSF5, DROSHA, GPRASP1, NBPF3, GSPT2, EIF4B, ZFP92, ALDH3B2, BSDC1, BMPR2, FGFR3, ATRNL1, FNIP2,
HSPA8, MED21, SPATS2L, LTBP1, CD93, RMND1, FAM184A, ZNF772, SNX33, ATP6V1B2, ACSL1, OBSL1, HOXA13, FAM174B, OTUD1, GNAO1, CEBPA, CEP15, MX2, NCOA3, TSPYL4, TRAK1, SLC29A3, RNF103-CHMP3, PKN1,
ADORA1, CASP4, FSTL1, TP53INP1, RAPGEF2, SLC22A23, NHSL1, H3-3B, ARHGEF17, FSD1, RBL2, ATP6V0A1, OSBPL6, SPATA20, PPP1R10, FLT3, RAPGEF4, ZNF274, EYA3, TC2N, YEATS2, FOXO1, SLC25A30, GPBP1L1, SERPINB8,
CLDN12, STIM2, CKMT1A, RSRP1, AKAP12, DNAJA1, TK2, IGSF9, PRUNE2, IFT54, PFKFB3, SELL, BLCAP, TMEM131L, NBPF1, AVPI1, LPIN2, KDM7A, CLEC2D, MAPK11, SMARCA1, RAG2, MAGED4, ZBED1, AKR1C2,
BUB1B-PAK6, NIBAN1, ATP7B, NEURL1B, BLTP1, CD101, NACC2, DRC11, IST1, RORA, KIAA1217, ZNF599, TPST1, SEMA3F, PRKAG2, N4BP1, SLC6A8, GOLGA8A, MYO1B, LMBR1L, ZFYVE16, ERCC5, TRANK1, HUNK, SMCR8,
ISY1-RAB43, CSPG5, MB21D2, IFIT2, UBE2Z, CAND2, CCNG2, IFIH1, UBN2, PAF1, NUDT10, MEIS1, PFN2, DOK4, ARG2, BUB1B, PARP4, CLIP4, DEPDC5, STRIP1, DUSP8, RTKN2, VPS35L, PPP1R3E, TRPC3,
ITGB3, STXBP5, PLCL2, ATXN7L3B, SLC4A11, CLIC6, TBCK, CLMN, SNX9, PTPRK, EPC2, COPG2, CCNO, NFATC4, TLCD4-RWDD3, SYTL3, SRSF12, SLC43A1, ZNF776, LMTK3, ARMCX2, GNS, EPB41L4B, DHX32, PRKAA2,
GIPC3, SUCNR1, LIMA1, SERINC5, SF3B3, ZNF711, RTN3, UHRF2, GPA33, ARMCX3, CALCOCO1, TMEM44, CLIC4, FAM161A, ZNF248, TANC2, HSD17B4, CNN2, MFAP4, TPD52L2, USP28, FNBP1L, ASL, TRIM4, LATS2,
NUDT11, TGOLN2, ALCAM, CASK, CASP7, RTN4, PACSIN3, MCPH1, ENOX1, OGA, GARRE1, PLEKHH2, GPR161, NAV1, GCC1, NFKB1, TET2, GAS2, PANX2, ANO9, PHETA1, PURG, LRIG1, EFNB3, ZEB2,
TGIF1, ATP9A, OTUD4, RNF122, LUC7L, ADAMTS6, TRO, FXR1, ZNF615, CHRNB1, ETV6, TRIM44, DNAH3, SNN, BTBD3, ZFYVE9, HOMER3, THYN1, ACSS2, C1orf226, MICOS10-NBL1, APBB2, MLKL, VCAN, MEST,
CKB, ABCC1, BTN3A2, TPT1, HADHB, ERMP1, CYLD, PIGU, P3H3, HECW2, DCAF16, HERPUD1, HMGB3, ZNF3, GAD1, ATXN7L1, CFH, COL9A3, SDHAF2, NDST3, ACTN1, GARS1, RASSF8, ARHGEF10, EBF4,
AKAP13, NREP, PPFIA4, LRRN1, VGLL4, HBP1, DPF1, LGALS9, LAMA4, DLL1, CYTH3, KDM5D, CDKL5, CD274, PGM2L1, PCGF2, ITGA3, APOC1, ERLIN1, ICA1, CSRNP2, DLX4, KBTBD2, BBS2, ZNF513,
SLC22A15, SAMD9L, KIAA0040, FBXO21, ANO3, KDM4A, SLC6A6, STAC2, TCEAL4, ALOX12B, ZNF337, SLC37A3, SMIM43, NRDE2, TMEM54, ZNF211, SPATA31H1, BATF3, NHSL3, GABARAP, MAVS, HPSE, ABTB1, KANSL3, MAPK12,
ZNF738, PHACTR4, RBM48, RPL5, ONECUT1, CSTF2T, PLSCR3, HERC6, ASNS, HSPA4L, RGS1, RGPD6, PRAG1, CTNS

Down-regulated or lower (945):
TMEM14B, HMGCS1, FDXACB1, IL16, NUDT5, MMP9, CCDC167, RPL39L, CFAP68, NCAPG, TCF7L2, SIRPG, KMT5A, EMC7, EEF2K, IDS, SRBD1, SSBP1, CTLA4, GPR171, ADAM17, ZBTB2, NCKAP1, CNOT11, HNRNPUL2,
TIMM10B, LRP11, MRPS15, REXO5, PLA2G2C, CLIC1, NME1, GPATCH4, PSIP1, TBC1D10A, MOB3A, KATNAL2, ARHGEF7, MTRR, PRKACB, SFMBT2, RGL4, HUS1, ATP1B3, LZTFL1, EIF2AK4, ORAI2, API5, NSF, NAA20,
SEC14L3, CUL1, DUSP12, IRAK4, CD84, HIVEP2, PPP1R16B, BCL9, QNG1, TTF2, EBNA1BP2, PTGDR2, MRTO4, GSR, TRDMT1, HDDC2, PDP2, ITGB7, ZEB1, PPIH, USF3, UBE4A, OIP5, CCBE1, RHOF,
CENPA, ERP27, RAD23B, RASAL3, PDE9A, B3GNT2, UBE2D2, DCAF7, RCAN2, NT5C2, TANK, MYBL2, CD1C, TENT4A, SKIL, ZMAT5, UTP11, MDM2, TMEM209, CUTC, ADORA2A, RFFL, CAMK4, ZFAND3, EVPL,
LIPC, CD28, SMIM19, DNAAF3, KARS1, ACTR3, SEMA3G, SCD, UBXN8, PARL, GINS1, TRAF3IP2, TIGD4, KIF20B, RAC2, RASSF3, PTPN7, STT3B, LHFPL5, PRKCA, LTB, CORO1A, FAM133B, TRAM2, SLC30A7,
PSMD1, TENT4B, GDF11, LRRC51, LEF1, STK16, BEND6, P2RX5, ITGA4, RUMY3, SRSF9, EPHA1, ORC6, SNX18, KEL, CPVL, ELF4, LMAN2, CCNK, CD1D, CAMK2G, PDSS1, EGR1, LSM1, ISLR,
CDK13, AMZ2, PKP1, TRPV2, SLAIN2, CD58, PDCD5, CD2, UBASH3B, MND1, CIAO2B, BIRC5, RARA, SFXN1, DGKH, MSI2, ACACA, NUP50, VAMP3, ECHDC1, SAR1B, INTS12, STK32B, SLC7A7, EIF2S1,
THEM5, ANKRD17, BMP2K, NCAPH, FAM120C, ZNRF1, SLC6A20, NEMP1, TMEM183A, SUCLG2, DAD1, AKNA, ATP6V1H, STRA6, CAMKK2, BAIAP2, DPF3, PLCH1, GAB3, MRPL58, DDX59, CASS4, FLACC1, PTPRE, SEPTIN9,
IL4I1, APOL3, ACSL6, GOLPH3, DNAJB11, STAMBP, STAM, CCDC144A, MAPKAP1, CHURC1, PPP3CA, PACSIN1, KMO, ABRACL, NCBP1, ISM1, INKA1, KCMF1, HSPA14, EMSY, TNNI3, SYNGAP1, CDK6, ENC1, RNF115,
CD5, OST4, SPON2, TMEM123, CD48, RAB6A, POLE2, MTFMT, UQCRHL, CYB5R5, NOTCH2NLC, FOXJ3, CD244, IGF2BP3, MICAL2, CCNB2, TBCA, TAF1L, NIFK, NPM3, CELF2, SKIC8, ARHGDIB, DYNLT2B, ZNF207,
C6orf89, ITGAL, C5, MRPS11, TSHZ3, ITGA1, PYM1, FOXO6, RORC, MAGOHB, GLUL, GABARAPL1, COX17, NCBP2, RALGPS1, SNAI2, PDE6H, DCPS, EMP3, DNTT, TSPAN5, RANBP1, CD1E, SLC71A2, DPH3,
AKIRIN1, SCRN1, DONSON, COA1, UCK2, EIF2AK3, AAK1, LOC102724023, EEF1B2, ATP23, TMC6, PSMD13, DKC1, ATP5PB, GPR160, EPB41, SLC35F6, MDH1, LEPROT, TMTC4, CDK19, C1QBP, OR2A12, ANLN, SDHB,
TBP, TPST2, RASGRP1, TAGLN2, ERAP2, C16orf54, SRGN, TPCN1, DDHD1, TUBA4A, ABHD3, IL7R, UQCRQ, JARID2, WWC3, CCZ1B, UBA2, NLRC3, SNRPC, KATNAL1, ARSG, CHEK2, DHRS4L2, GSTCD, LYAR,
IL32, PLEKHO2, FXYD6-FXYD2, GPR156, CHD7, PSMD11, LYRM7, CEP20, HCST, FAF1, LDHA, CD7, ATP6V0A2, FBXO4, PDE7A, FADS2, COQ6, RGS14, SNAPIN, HJURP, IKBKE, MMS22L, CORO2A, FOS, SOAT2,
PRKAB1, SERTAD2, FANCD2, CALU, TMC8, VPS72, BACH2, BTBD7, CCR1, IARS1, POLH, EI24, RGS3, GRID1, MSH5, PDE12, SNTB2, P2RX1, S100A4, TMEM31, TGFBR2, PLEKHF1, PRMT7, RBM8A, KCTD9,
KLF6, TSPAN2, RNF125, DDX42, SHANK2, CD52, MCUB, CSNK2A2, CD300A, PLP2, EMC4, NBEAL2, RCAN1, ZMAT3, BORA, SEC23B, PKM, SMPD3, AFF2, STAU2, CPNE5, USP11, MAPKAPK3, MINAR1, YBX3,
ZHX1, TESPA1, MTCH1, MRPL52, CST7, VDAC1, SV2A, SLA2, VAV1, ADCY7, PSMC2, CFAP97, DCAF12, MTMR1, H2BC9, SPRY4, SRI, ENOSF1, GSAP, SLC36A3, PFDN2, MLLT11, TRIP13, DCAF5, UBE2G2,
TMEM14C, IKZF1, HMGA2, PLXND1, NHLRC2, DDX55, LYRM1, SLC35D4, PLEKHG1, ITGAE, NGRN, PTPN22, ABCA1, DTX1, CD1B, HSPA12A, MOB3B, SEPTIN7, ERV3-1, WARS2, CTSD, SLC35B4, FOXP1, C1orf74, LIMS2,
HIPK1, STK17B, ATP2B4, NCOR2, ATP5MC1, NAT16, ETV5, GDF10, CKAP2L, ERN1, INPP4A, ANXA1, SAXO4, SLC20A2, MPC1, PTPN6, SH2D1A, CCT5, GTF2A1, UACA, TNRC6B, POMK, DDI2, HOOK2, RASAL1,
APBB1, ZDHHC14, CCR5, PIGX, GTF3A, NMT2, DYRK2, SETD7, ITGB2, TMX2, TOPBP1, CXCR3, XPNPEP3, CENPP, GMPS, BMP6, SF3B6, RING1, UBR1, CDCA2, KRCC1, DOCK5, FGF18, PSMB4, FKBP5,
YTHDC2, FUS, ANAPC1, SSR3, GDF15, IFFO2, TNRC6C, NDUFB6, TAGAP, STK10, CCT7, TMEM158, VANGL1, CASR, PSMD2, INSIG1, SLC12A1, CD248, ERGIC1, CCNI2, BID, PELO, ARK2C, CABLES2, TOX4,
FGR, OXCT1, BOLA3, RAB7A, ICOS, PCMT1, SLCO1B1, APOO, PGK1, STING1, PRELID1, NDRG1, LPXN, CDC45, ITM2C, DYNC1H1, ITGB1BP1, GNG4, UBXN10, IL10RA, TPM4, FAM216A, MSN, ARHGAP30, SLC25A45,
UTP20, SAXO6, CXXC5, TMCO1, CD38, FERMT3, GALNT6, KMT2D, HNRNPUL1, APOBEC3G, FMNL3, LMBRD1, CXCR5, SPRED2, ITM2A, LCMT2, CDC42SE1, NDUFA12, KIF20A, JCAD, TXNDC5, DPAGT1, CFAP46, TENM1, TAB2,
TSPAN17, LPAR5, TCAIM, IL2RB, YWHAZ, ADAT1, UTP4, DGUOK, DIAPH1, SLC25A16, UBXN2B, SH3BP5, HSD17B8, SEC24A, SH2D2A, SEPTIN2, NPIPB13, UNC45B, GNB1, RIPK1, NIT2, RAB1A, ACAP1, LCP2, MRPS23,
PSMD7, PSMB2, SPSB2, ARL5B, CAMK1D, AK1, RGPD1, TYMS, RBM3, HNRNPK, SRR, TNIK, ANKRD40, UQCC4, MED12, TSPYL2, TIMMDC1, KLHL6, CREB3L3, UQCRH, CCNH, EVI2B, HADH, DGKA, H2AZ2,
BCL9L, ZC3H6, SCAF8, KIF1A, BTRC, ZFP36L1, MYO7A, PDZD11, ZCRB1, ZDHHC3, IL17RE, SOX5, TMSB4X, IL26, SUMO2, EMID1, BTN1A1, DUT, TRARG1, UBR3, FARS2, ESYT2, SLC16A6, SMIM13, CD3D,
NTPCR, GPR65, ENPP1, USP39, TXNDC12, NFATC3, AQP3, TCF7, PRMT3, ITK, MPV17L, SLC48A1, DCLRE1B, CD69, PIK3R5, HAUS4, CD63, ANKDD1A, HASPIN, CYTIP, NCAPG2, ARPC2, DENND1C, ANXA7, NQO2,
PTCH1, CDKN2D, SRP14, KCTD11, SLC66A3, DUS4L, PRELID3B, RFT1, LNPEP, DR1, MRPL51, LAPTM5, ARHGEF6, NOTCH3, AMMECR1L, FAF2, CLYBL, IQGAP1, EPAS1, SLFN5, RGMA, TPM3, TRIM33, SMG7, TMEM9B,
YAF2, DGKD, RNF213, ID2, PRG2, NUP58, TMEM184A, PUDP, SACM1L, METAP1, ALOX5AP, SRD5A1, NCOA6, ARL4C, LRP12, DARS2, PCDHB11, NPIPB2, SLAIN1, UTP15, LIX1L, MAP2K1, TMED10, LIPT2, NUMB,
PSMB1, KIF3A, CD44, RBBP4, IQSEC1, PRPS1L1, DIS3L, VWA7, HMMR, PTPN12, VTI1B, PECR, PLPPR2, ATXN10, TMPRSS13, RESF1, PARN, RGPD3, ITIH4, CDIN1, RCSD1, TENT2, PUS7, APOBR, GRAMD4,
IL4, SLC39A8, AIFM1, AMPD3, USP24, PALM2AKAP2, GPSM3, FERRY3, DHFR, LBR, FXYD2, EML4, CENPH, CRIM1, AEN, TMEM156, LYPLAL1, PNO1, CSGALNACT1, AIF1, CNST, METTL23, YES1, TIPIN, CEP19,
ADA2, HDAC5, SFXN4, CHI3L2, DLGAP3, VWA8, GATAD1, ANXA6, DPP10, C12orf75, HDAC9, IGLL1, HINT3, ETV4, ARID5A, USP32, RHOU, SLC7A6, CCNJ, CYB5B, NPAS2, IDI1, LRRFIP2, SPNS1, LRRC8D,
TRERF1, TXNL4A, GALNT1, PANO1, FARSB, CCDC33, NAA35, COASY, IDE, DNAH1, UEVLD, FOXN2, TRIM69, ADRB1, DNHD1, INPP5D, ZFR, PTPRC, MAPRE2, THEMIS, MRPS35, HMGB1, WT1, APCDD1, KLF10,
SCGB1D1, NR1D1, BRD10, CPO, PPARGC1B, UBE2T, NSFL1C, TRAF3IP3, PHC3, PCYT1A, RAB37, GPD1L, CMSS1, CD82, RNF141, SLC43A3, RTTN, NRDC, GREB1, ABTB3, DENND2D, POLR2C, SSH2, CD8B, CXorf38,
CLTC, AMZ1, BZW1, GIMAP6, TOX2, THRA, ERBB4, ZNF117, MCCC2, PRKCB, NKG7, WDR77, HRH2, CALM1, S100A6, OSBPL3, SEPSECS, RUMY1, REEP3, ANP32E, LRRFIP1, PSME4, ARRB2, DUOXA1, ATP13A3,
ERCC8, EXD3, CD27, SPATA13, PTRH2, PSMA7, ZNF831, NCR3, GOLGA8N, IPO5, PA2G4, PPIL3, IRF2BPL, SLC44A1, POU2F2, CCDC88B, PRKDC, CCR2, CRYZ, SH3TC1, EIF4EBP2, SCPEP1, NAPSA, KCNN4, TXNL1,
HNRNPF, MYO1E, GATA3, IQGAP2, JAGN1, BRI3BP, CCDC86, GIMAP5, LMBRD2, SCFD2, NME6, ELOVL6, PRDX1, DCTPP1, PSMG1, RSU1, PPIL1, IER3, LRP8, CHST15, GRK6, AGTPBP1, TOX, WIPF1, PHKB,
CRKL, UGGT1, ELOVL4, SARDH, IPO8, MTDH, CBL, SH2D6, EAF1, SEPTIN1, RPIA, JAML, TMEM181, GNAQ, MTR, UNC119B, PRKCH, HAUS2, DDX60L, TRAPPC13

Gene list: GSE182680,GSE182683 7 V 2 DEXAMETHASONE HUMAN
Study: GSE182680, GSE182683
